# TP53BP1 KD human GSE54268 sample 696

Organism: Homo sapiens
Source: Enrichr library Gene Perturbations from GEO
Set type: genes differentially expressed after knockdown, knockout, mutation or overexpression of the named gene
Resource: http://www.ncbi.nlm.nih.gov/geo/

Up-regulated or higher (174):
A4GALT ABLIM3 ADAP1 ADRA1B AFG3L2 ATAD3A ATG16L1 AURKA BAIAP2L2 BOP1 BUB1 BUB1B CA8 CARD10 CAVIN2 CCDC86 CCNA1 CCNA2 CCNB1 CCNC CDC20 CDCA8 CEP55 CHCHD4 CHN1
COPS8 CPVL CTNNAL1 CYB5D1 CYCSP52 DANCR DKK1 DNER DSCC1 DSG3 DUS3L EIF3CL EMP1 EPSTI1 ERVMER34-1 EVL EXOSC3 EXOSC8 FBXL6 FGFBP1 FJX1 FKBP5 FSTL3 GADD45B GCNT3
GFM1 GINS2 GMNN GOT1 GPSM2 GRWD1 HES7 HSD11B2 HYLS1 INTS13 ITCH-IT1 JADE2 JPH1 KANK4 KHDRBS3 KIFC1 KLF9 KLK10 KLK5 KLK7 KPNA2 KRT14 KRT16 KRT16P2 KRT5
KRT6A KRT6B KRT6C LPIN1 LTV1 LYAR MAFB MAL2 MCM3 MCM6 MIR574 MLKL MPC1 MRPS30 MT1E MT1G MT1X MTARC1 MYEOV MYO1G NDUFAF4 NEK6 NMU NNMT NUDT15
OPLAH OSR1 P3H2 PDHA1 PDSS1 PHACTR3 PIM3 PITPNC1 PKMYT1 PKP2 PLAC8 PLK1 PM20D2 POLR3G POP1 POTEE PPARGC1B PRKAG2 PRPF4 PRR15L PRXL2C PTGER4 RAC3 RDH13 RERG
RGMA RHOD RPL29 RPS6KA4 RPS7 RPUSD1 S100A2 SAC3D1 SACK1D SAPCD2 SCNN1B SCNN1G SFTA1P SFXN1 SGK1 SHPK SKP2 SLC25A13 SLC25A15 SLC25A19 SLC26A2 SNAI2 SNORD16 SNORD30 SNORD65
SNORD96A SNORD96B SNORD99 SOCS2 SUSD2 SUV39H1 TACC3 TENT5B TEX30 TFCP2L1 TGM1 TH THBS1 TIMM8A TOMM40 TPX2 TRIP13 TRMT6 TRNP1 TROAP VARS2 VGF VSTM2L ZNF165

Down-regulated or lower (426):
CCDC24, H2BC21, SEMA6A, CFLAR, EXT1, TNIP3, ID3, RARRES1, SNCAIP, H1-2, HECA, AKR1B10, CXCL8, KLHL24, CUEDC1, FUCA1, RAB31, DENND11, SERPINB4, STING1, MLLT11, SLC6A14, IGFBP3, APP, WNT5A,
BHLHE40, GNG11, PHLDA1, GGH, CCNG2, STC2, LPXN, TEAD2, PHGDH, TMEM44, MIR205, NUPR1, SLITRK5, SMIM14, RNASET2, MARCKSL1, HLA-F, TNFAIP2, TMEM59, IL11, CYP4F11, RABAC1, PLOD2, LYN, BTG1,
PSAP, ACVR1, TMEM91, TP53TG1, UGT1A6, IL1A, HSD17B2, NFKBIZ, MANSC1, C5orf15, CA12, MAST4, TNFRSF21, SIX5, CD99L2, SLC11A2, RNF24, IFNGR2, CST6, RPL28, XDH, IFT43, CYP1B1, TCN1, CEBPD,
ZC3H12A, TMEM245, IFNGR1, TAGLN, SEL1L3, SCARNA9, KIF13B, IGF2R, WDR54, PPFIBP2, SPRR1A, ANKRA2, S100A4, NR4A2, ART3, BHLHE41, SLC7A11, IL6, SRPX, VSIG10L, CYP24A1, ERMP1, LEMD1, C12orf57, NMRAL2P,
ADM, MARCKS, RIPK4, H2AC19, NMB, RRAS, TMC4, MTURN, CYBRD1, NAMPT, B2M, CBLB, WFDC2, SARS1, PLAAT4, VMP1, BGN, JUN, PANX2, PTGS2, HTRA1, TFPI, PFKFB4, TIMP1, CFB,
SPTSSB, ARL14, CHST15, LARP6, TP53INP1, PGRMC2, CTDSP2, PTHLH, ZNF362, ABCC3, SGCE, HMGB3, AKR1B1, TENT5A, PTPRF, GLS, ENO2, MMD, MBOAT7, YPEL5, SAA2, PLAU, RHOB, CD44, WDR26,
RIT1, SOX4, KDM5B, IFI27L2, NICN1, C18orf32, HBP1, HIF1A, NOX5, RHOBTB3, NIPSNAP1, SLC25A37, SNCG, H2AC20, GCHFR, KIAA1191, PSTPIP2, ECH1, GCLC, STC1, DIO2, FXYD3, TP53BP1, H2AC18, SEMA3C,
ZMIZ1, SLC2A1, ALDOC, GDF15, TIMP2, ZNF217, SPTSSA, FABP4, TP63, CSTA, DCN, PDK4, CLCA2, GRN, TNIP1, S100A7, GM2A, MSRB1, DDIT4L, MAP1LC3B, TTYH3, MR1, TMEM71, FGF2, ANKRD33,
CA9, LYPD3, SIRPA, TSKU, NRIP1, FNDC3B, MXD4, LAMP2, SELENOM, TMEM263, PLOD1, CPD, BNIP3L, DHRS3, AKR1C3, TCEAL9, AKR1B15, SERPINE2, TCTN1, TXNIP, CYP1A1, NT5C2, SPOCK1, C1QTNF1, SLPI,
CDH2, PDZK1IP1, LCN2, STAT2, CITED2, ITGA2, PGD, MFSD1, CYBA, FBXO32, NDRG1, ALDH3A2, SAT1, MGP, TSPAN31, CLDN12, ACKR3, TMEM9, MFSD6, ALDH3A1, PDK3, INAVA, DHRS7, S100A8, GLIPR1,
BASP1, WIPI1, CD14, SNORD13, ATOSA, GBP2, TSPAN9, OPTN, RND3, KLHDC2, CXCL2, TNFRSF14, IRF1, IGIP, COL7A1, CEMIP, SAA1, TNC, PSCA, PCMTD1, EPHX1, HLA-A, GPNMB, MIR302C, ALDH1A3,
CTSH, SAA4, PIR, TXNRD1, ENC1, PCED1B, RNF144B, TFPI2, ZSWIM6, PLAUR, TMEM132A, CREBRF, PMAIP1, GABARAPL1, LXN, ZFAND5, LGALS3BP, ABCA1, CDK19, RNA18S5, SLC16A4, SSR4, CRABP2, CD99, PI3,
SNORA12, TRIB2, IL17C, ULK1, SRGN, BCL6, PTGR1, SLC35E2B, SLC18B1, PLAT, TNFSF10, ATP6AP2, DYNC1H1, VCAN, SH3PXD2A, FAH, CEACAM6, SIK1, CTSO, HLA-B, FTL, LIMA1, RNF145, SCG5, TNS3,
GPX2, LEPROTL1, ANXA8L1, PAPSS2, BCKDHA, PJA2, ATOX1, OXR1, TBL1X, COXFA4L3, FAP, SOD2, S100A9, ITM2C, SIDT2, MSRB2, UGDH, PAPPA, HLA-H, CLDN1, FTH1, TMEM205, CST3, SLC9D1, SERPINE1,
CHMP1B, IER3, FBP1, TINAGL1, IGFBP6, DEFB4A, RB1CC1, ITGB2, CCL20, KRT24, FOSB, HMOX1, SUSD6, TNFRSF11B, SLITRK6, IRAK2, IL36G, FOXA1, UGCG, ZFP36L1, GLRX, CKAP4, CHD9, IMPA2, CFD,
TNFSF9, SMAD3, ATP6AP1, CXCL1, NQO1, OCIAD2, ERGIC3, BNIP3, VIM, GNE, QPCT, COL16A1, EFNA1, TBL1XR1, CTSB, GLMP, IDS, NUAK1, YPEL3, PLEKHF1, TLR1, RAB13, BDKRB1, HBEGF, HMGCS2,
VEGFC, CLCN7, RAB26, TIPARP, RNF44, CD163L1, NOTCH3, PLXNB1, SOX9, HOXA5, KYNU, SQSTM1, PID1, ALDH5A1, LTBP2, POLD4, SERPINB3, GSDME, PIP, TMEM45A, AGR2, G6PD, NAGK, SCPEP1, IL1B,
CELSR2

Study: GSE54268
